Set: K562 CIMETIDINE 100NM 24H
Species: Homo sapiens
Database: Enrichr library Sciplex Drug Perturbation Signatures 2025
Set type: genes differentially expressed after treatment with a drug or compound
Resource: https://jaspar.elixir.no/

Up-regulated or higher (499):
AARS1 AATF ABCB9 ABCC1 ABCC4 ACACA ACADM ACOT9 ACSF2 ACTG1 ACTR3C ACYP2 ADAMTSL4 ADCY8 ADGRB3 ADH5 ADNP AFF4 AFG1L AFG2A AGO2 AGPAT3 ANK3 ANKS6 ANP32B
ARHGAP15 ARHGAP24 ARHGEF12 ARID1A ARID1B ARID2 ARID3A ASH2L ASPM ATAD2 ATAD3B ATG5 ATG7 ATP6V0A1 ATP9B ATRX ATXN3 ATXN7 BAIAP2L1 BCAS3 BCL2L1 BLMH BMP2K BMPR1A BOD1L1
BPTF BRCA1 BRCA2 BRD10 BRWD1 BTAF1 BTF3L4 C1GALT1 CA12 CALM2 CAMKMT CANX CBFA2T2 CBX1 CCDC12 CCDC18 CCT5 CDC14A CDC16 CDC25C CDC27 CDC73 CEBPZ CENPF CEP128
CEP152 CERT1 CFDP1 CHD4 CHD6 CHD7 CHORDC1 CHPT1 CKAP5 CLINT1 CLSTN1 CLTCL1 CMIP CMTR1 COA1 COMT COP1 COX5B CPED1 CREB1 CRTC1 CUL5 CUX1 CYBA CYRIB
CYSTM1 DDI2 DECR1 DEK DENND5A DHCR7 DIAPH1 DIAPH3 DKC1 DLG5 DNAJC11 DSG2 DTL DYNC2I2 DYRK1A E2F3 EDARADD EIF2AK3 EIF2AK4 EIF3A EIF3K EIF4E EIF4EBP2 ELF2 ELOVL5
ENOSF1 ERC1 EXOC4 EXT1 F2RL3 FAM222B FANCA FANCI FANCL FARS2 FBXL5 FBXW11 FCHSD2 FDPS FGD6 FHIT FKBP5 FLII FOXK2 FTO FUS FXYD5 GABPB1 GALNT2 GALNT5
GCLC GIT2 GMDS GMPR GOLIM4 GOLPH3L GRB10 GRSF1 H2AC6 H2AZ2 H3-3B H4C3 HADHB HARS1 HDAC8 HERC1 HERC2 HGH1 HIBCH HIC2 HMGA1 HMGCR HNRNPC HNRNPM HNRNPR
HOXB4 HSPA1A HUWE1 IBTK ICA1 IFNAR1 IL6ST IMMP2L IMPDH2 IP6K1 IPO11 IRF2BPL ITCH ITGAV IWS1 JMJD1C KANSL1 KATNIP KCNH2 KCTD20 KDM2A KDM2B KDM4C KDM6A KHDC4
KHDRBS1 KIAA1958 KIF13A KIF14 KIF18B KIF5B KPNA4 KRR1 KTN1 LARP4B LATS1 LDAH LDHD LIMA1 LIMS1 LIN54 LIN9 LONP2 LRBA LRIF1 LRIG2 LRRC57 LUC7L3 LZIC MAGT1
MAN2C1 MAP2K7 MAP4 MAPK8 MAPK8IP3 MAPKAP1 MATR3 MAU2 MBD4 MBOAT7 MCM4 MED12 MED13 MED15 MED27 MEF2A MEIOB METAP1 MFGE8 MGAT5 MITF MKNK1 MMAB MPHOSPH8 MPRIP
MROH1 MRPL20 MRPS21 MRPS27 MTHFD1L MTHFR MTR MYO18B N4BP2L2 NAP1L1 NAPEPLD NBAS NCALD NCAPG NCAPG2 NCOA1 NCOA6 NDUFB2 NEMF NFATC3 NFIB NLRP1 NOL8 NPLOC4 NQO2
NSUN6 NUCB2 NUDCD3 NUFIP2 NUP107 NUP153 NUP214 NUP62 ODF2 OLA1 PA2G4 PARN PARP4 PCBD2 PCDH9 PCF11 PDCD6IP PDLIM5 PDS5A PFKFB4 PFN1 PHF20 PHF20L1 PHGDH PI4KA
PIGM PIGU PIP4K2A PIP5K1B PKN2 PLEC PMEPA1 POLA2 POLK POU2F1 PPM1F PPP1R12B PPP3CC PPP6R3 PRAME PRC1 PRKAR2A PRKCB PRKD2 PRKDC PROSER3 PRRC2B PSMA1 PSMA6 PSMD5
PSMD7 PTGES3 PTK2 PTP4A2 PTPN18 PUS7 QTMAN RAB28 RAB31 RAB40C RAD18 RALGAPB RANGAP1 RAPGEF2 RBM28 RBM6 RBMX RCC1 RCOR3 RCSD1 RDX REV3L RHOA RHOG RNF157
RORA RPF2 RPL10A RPL32 RPL4 RPLP1 RPLP2 RPS15 RPS3 RPS8 RPTOR RRBP1 RYBP SACK1A SAFB SAMD4A SAMD8 SBF2 SBNO1 SCARB1 SCD SCFD1 SCFD2 SCLT1 SDCCAG8
SDHB SEC13 SEC24B SELENOI SEM1 SENP5 SEPTIN6 SF3A3 SFXN4 SKA2 SKIC3 SLC19A1 SLC22A23 SLC30A5 SLC35A4 SLC35D1 SLC35E1 SLC39A14 SLC40A1 SLC52A2 SLC6A6 SLC9A8 SLF2 SMARCA5 SMARCC1
SMC4 SMG5 SMG6 SMU1 SNRNP40 SNRPA SNX13 SNX9 SORT1 SOS1 SOX6 SPC25 SRGN SRPK2 SRRM1 SRRM2 SRSF11 ST3GAL2 STAG2 STARD7 STAT3 STAT5A STAT5B STRN STXBP5
SUSD6 TANGO6 TANK TBC1D5 TBK1 TBL1X TEC TENM1 TET1 TFB1M TFIP11 TFPI THADA THOC1 TIMM17A TLK1 TMED10 TMEM161B TMEM165 TNFRSF1B TNPO3 TNRC6A TNRC6C TOPBP1 TSC1
TSLIG1 TTC28 TUBB U2SURP UBAC1 UBC UBE2D2 UBE2L3 UBE3A UBN1 UBQLN1 UBTF UNK UPF3B UQCRH USP24 USP42 USP8 VAMP8 VAPA VAPB VEGFA VHL VPS51 VRK1
WDR20 WDR43 WDR70 WT1 WTAP WWOX XKR3 XPO1 XPO4 XPO6 XRCC6 YDJC YWHAE YWHAQ ZC3HAV1 ZCCHC10 ZCCHC7 ZDHHC14 ZMYND8 ZNF106 ZNF7 ZNF81 ZNF83 ZNHIT1

Down-regulated or lower (499):
ABCB7, ABCF1, ABHD18, ABHD3, ABL1, ACBD3, ACLY, ACSL4, ACSS2, ADAMTS3, ADARB1, ADGRV1, ADSS2, AGAP1, AGAP3, AGFG1, AGO3, AHDC1, AHNAK, AIG1, AK1, AKAP9, AKIRIN1, ALDH1A2, ANAPC5,
ANK1, ANKIB1, ANKRD11, ANO10, ANTXR2, AOPEP, AP3B1, APLP2, APPBP2, APRT, APTX, ARHGAP6, ARL5A, ARMC8, ASPH, ASXL2, ATG2A, ATG4B, ATG9A, ATP1B3, ATP2B4, ATP6V0A2, ATP6V1E1, AUH, BACH2,
BAZ1A, BAZ2A, BAZ2B, BCAT1, BICRAL, BRIP1, BSG, BZW2, C2CD3, CAPN2, CAPN7, CCAR1, CCDC138, CCDC88A, CCM2, CCNI, CD2AP, CDC37, CDKAL1, CELF2, CELSR2, CENPP, CEP85, CEPT1, CFH,
CHD8, CHST11, CLASP1, CLIP2, CLTA, CNKSR3, CNOT10, COPS5, CPEB4, CREBBP, CRKL, CRTC3, CSNK1A1, CSNK2A2, CTNNA1, CUTA, CXXC5, DAD1, DAPK1, DAXX, DCHS2, DDHD2, DGCR2, DHX15, DLGAP3,
DNAJB6, DNAJC10, DNAJC5, DNM2, DSPP, DYNC2I1, EDEM3, EEA1, EEF2, EGFL7, EIF2S2, EIF3G, EIF3H, EIF4G2, ELL2, ENO1, EPB41, ERGIC1, ESCO1, EXOSC10, EZH1, FAF1, FAM13A, FAM13B, FAM171A1,
FASN, FBXL13, FBXO11, FBXW7, FER, FERMT3, FLNA, FLT1, FNDC3B, FOXN2, FRRS1, FXR1, FYB1, GFOD1, GFPT1, GGA2, GINS1, GK5, GLG1, GLYR1, GNAQ, GNPAT, GOLGA4, GOLGB1, GON4L,
GPBP1, GPC5, GPHN, GPHRA, GRID1, GSR, GSTO1, H2BC8, HBA1, HBE1, HBS1L, HDAC1, HDAC2, HDGF, HECTD1, HELZ, HERC4, HFM1, HIP1, HIPK2, HIVEP1, HNRNPA3, HPRT1, HSP90AA1, HSP90AB1,
HSPA5, HSPA8, HSPB1, HSPG2, IGF1R, IGF2R, IGSF1, INTS6, IPO7, ITGB3BP, JPT1, KAT2B, KAT6A, KDM3B, KIAA0232, KIAA0513, KIAA1328, KIF2A, KIF4A, KLHDC10, KLHL20, KLHL22, KLHL23, KMT2C, KPNB1,
KRT8, LARP1, LARP4, LBR, LDLR, LIN28B, LMBR1, LRP12, LRP5, LRPPRC, LRRFIP2, LSG1, LUZP1, LYN, MACF1, MACO1, MAML1, MAN1A1, MAN1A2, MAPK1, MARCHF3, MAX, MBD5, MCM3AP, MCPH1,
MDM4, MED23, MEF2C, METTL4, MFN2, MIB1, MICAL2, MKLN1, MMS22L, MOB1B, MPZL1, MRPL52, MRTFA, MSI2, MTERF1, MTMR3, MYLIP, MYO16, MYO1D, MZT2A, NARS1, NCAM2, NCOR2, NDUFAF2, NDUFS4,
NEDD4L, NFAT5, NFATC2, NFIA, NGLY1, NIBAN1, NMT1, NRDC, NRF1, NSD1, NUCB1, NUMB, NUP50, NUS1, NVL, OGFOD1, OSBPL3, OTUD7B, OXCT1, PAFAH1B1, PAXBP1, PBRM1, PDE8A, PDIA3, PDPK1,
PDXDC1, PDZD2, PDZD8, PHC3, PHF3, PHYKPL, PIAS2, PIK3CB, PIKFYVE, PLCB1, PLD3, PLEKHM2, PLIN3, POLA1, POLR1B, POLR2B, PPARD, PPHLN1, PPIB, PPIL2, PPIP5K2, PPM1E, PPP1R12A, PPP4R3B, PRDX1,
PREPL, PRKCA, PRKCI, PRKCSH, PROC, PRPF40B, PRRC2A, PRRC2C, PSMA5, PSMD11, PSMD8, PSPC1, PTAR1, PTH2R, PTPN2, PTPRJ, PUM2, RAB18, RAB1A, RABEP1, RACK1, RAI1, RAPGEF1, RARS1, RASA2,
RBBP4, RBM25, RBM26, RBM39, RCOR1, RDH11, RERE, REV1, RFWD3, RFX3, RHBDD2, RHOBTB3, RNASEH1, RNF217, RNF38, RNMT, RPL15, RPL22, RPL28, RPL30, RPS24, RPS29, RPS6KB1, RPS7, RRP7A,
RTN3, RTN4, RUNX1, RUSC2, S100PBP, SACK1H, SAFB2, SAMSN1, SART3, SCAP, SCARB2, SEC22A, SEC23A, SEMA4B, SEPTIN7, SEPTIN9, SERF2, SETD2, SLC16A1, SLC1A5, SLC25A12, SLC25A2, SLC25A21, SLC2A3, SLC35F5,
SLC38A2, SLC3A2, SLC4A2, SLC7A11, SLCO2B1, SMAD3, SMAGP, SMARCA2, SMARCA4, SMC1A, SMURF2, SMYD3, SND1, SNX1, SNX5, SORCS1, SPAG9, SPIRE1, SPTLC1, SQSTM1, SREBF2, SRPK1, SRSF10, SSBP3, ST6GAL1,
STK24, STK4, STON2, STX12, STX5, SUGP2, SUPT6H, SUZ12, SYMPK, SYNGAP1, TAC4, TAF13, TAF15, TANC2, TAOK1, TBC1D20, TBC1D22A, TBC1D23, TBL1XR1, TCF3, TCP1, TEAD1, TFDP1, TGOLN2, TIAM2,
TIMP1, TMBIM6, TMED3, TMEM131, TMEM135, TMEM184B, TMEM245, TMEM273, TMEM39B, TMEM87A, TMSB10, TNFAIP8, TNIK, TNKS, TNRC6B, TOGARAM1, TOMM6, TOP6BL, TPI1, TPP2, TPR, TRAPPC8, TRIM24, TRIM27, TRPC4AP,
TRPM7, TTC3, TUT7, TXN2, TXNRD1, UBA6, UBE2E1, UBE2H, UBE2K, UBE2R2, UBR2, UGGT2, UIMC1, UNC13D, URB1, USP14, USP15, USP25, USP32, USP34, VCL, VIRMA, VPS13B, VPS13D, VPS72,
VSIG2, WDFY1, WDR26, XRCC2, YES1, YME1L1, YY1, ZBTB11, ZBTB35, ZBTB38, ZBTB44, ZFAND3, ZFPM2, ZFR, ZMIZ1, ZMYM2, ZNF160, ZNF346, ZNF398, ZNF609, ZNF638, ZNF644, ZNF721, ZNF782
